# HLA-DQA2

Organism: Homo sapiens
Source: Harmonizome dataset LINCS L1000 CMAP CRISPR Knockout Consensus Signatures
Set type: gene perturbation
Association: gene-gene associations by differential expression of gene A following perturbation of gene B
Measurement: gene expression by L1000 assay

major histocompatibility complex, class II, DQ alpha 2. This gene belongs to the HLA class II alpha chain family. The encoded protein forms a heterodimer with a class II beta chain. It is located in intracellular vesicles and plays a central role in the peptide loading of MHC class II molecules by helping to release the CLIP molecule from the peptide binding site. Class II molecules are expressed in antigen presenting cells (B lymphocytes, dendritic cells, macrophages) and are used to present antigenic peptides on the cell surface to be recognized by CD4 T-cells. [provided by RefSeq, Jun 2010] (NCBI Entrez Gene Database, 3118)

Increased expression (250):
IFI27 LSM5 HERPUD1 CXCL8 FABP4 HSPB8 EIF1AY KDM5D CD55 FABP5 S100P RPS4Y1 FIS1 RNASET2 NPIPB3 EDN3 SCD5 MECOM ITGA6 LXN MTUS1 C3 TFRC LGALS13 ITIH5
CSTA PEG3 KLF6 TRIM22 IFNGR1 TNFSF10 COL15A1 TCN1 CLEC2B IFI16 ANXA1 THBD FXYD3 LYZ CYP4B1 PLN NR4A2 A2M FGF13 TXN RUNX3 SERPINB5 TACSTD2 GOLGA8A CA2
NFATC3 TCIM RGS5 BTG2 TSPAN8 ESR1 PNN AKR1B10 MYO1B ACKR3 GCNT3 BTBD3 FGFR1 LPAR6 TBX3 ZNF721 COG7 RGCC PFDN4 HSPA6 RAB11FIP1 DDX3Y EMP1 SERPINB4 GTF2H2B
CDKN1A ZNF160 P2RY14 CDH1 L1CAM CAV2 SPRR3 S100A10 DES SLC38A2 MX1 ST3GAL5 HPGD MAB21L2 ALDH1A1 GUSBP3 MPZL2 TFF1 CRK RNF128 HSPE1 MYH11 CLCA4 BMP7 PTCH1
FOXF1 CEACAM1 MX2 PIK3C2B MATN2 PRNP ABCG2 GALNT12 GALNT3 CHGB HBB RSRP1 RUFY2 ABLIM1 PYCARD CCNG1 DUSP5 CD93 ATP1A2 CD40 EPS8 REL LRRFIP1 SPARCL1 RARRES1
SLPI GPR87 FZD6 TFF3 NCK1 CEACAM6 CHN1 REV3L FZD10 TGFBI NCAM1 SLC6A14 MCL1 ACTG2 BMP4 EGR3 TGM2 ATF3 GNAS RBM5 HEY1 MSX1 RREB1 ITM2C RASSF2
DPP8 IL1RN IFI44L GRIA2 ATP8B1 SERINC1 EGFL6 CEACAM7 LY6D SERPINA1 ZC3HAV1 ASAP1 MOB4 MMP7 OPHN1 TENT5A FCGBP SPINK1 MCM2 CNTN1 SLC16A1 IL33 RPS27L TSPAN1 TAC1
DDX21 ADAM28 CTSE HSPB1 HLA-B CXCL5 DCHS1 TMEM255A ID3 LMO2 GPX2 HSPA2 PERP SYNM ADH1B MUC4 CHRDL1 TAX1BP1 TESC FOSB FRZB FILIP1L GPM6B ISG15 ZKSCAN1
ABCA8 DKFZP586I1420 BIRC3 MARF1 CEACAM5 CTSC ZBTB20 PPFIBP2 CXADR MIR22HG RELN EMCN KRT13 NAIP FN1 ZNF611 MITF ASS1 AHNAK HSPA4 RFX5 BTG3 SGK1 CD46 SERPINA5
ARL14 DSG3 GREB1 CDH5 PLCB4 RBMS1 ANO1 PTPRN2 SMPDL3A SNX13 CKS2 SERPINB3 UBE2E3 CTSH CST1 XK HSPA8 LAMA3 CAV1 PRKCB SNAP25 NR4A1 TAF1D GOLM1 KRT6A

Decreased expression (248):
BGN, SIRT3, FGFR3, SSBP2, FASN, DDAH1, HS2ST1, IGLL1, DIPK1A, CHI3L1, EFEMP1, SRC, ELN, PLSCR3, VCAM1, COMP, SLC3A1, FSD1, PDGFRA, DCXR, ID4, TNNT1, HTRA1, NSMF, EREG,
RTN2, NID2, SORT1, ABCC4, ENC1, EFHD1, COL5A1, BBOX1, MYB, PCSK1N, SMC1A, RTN3, THY1, SERPINE2, XIC, AGT, NR2F1, FTH1, SIPA1L1, CYBRD1, BIN1, AEBP1, DEPP1, GAS1, DPYD,
CHKB, SPRED2, WASF1, PALM, ARHGAP22, BCAT2, BICC1, TIPRL, VCAN, PDP1, ANO3, CRISPLD2, POLR2L, WT1, GPX4, INHBA, RCAN1, GPR88, HOXC10, LRRC15, TIMM22, EHD2, IL7R, DACT1, CDC7,
ADD3, PITX3, LTBP2, LRRC17, GNA11, FBXO11, MAMLD1, HILPDA, GRINA, SMCO4, CTSZ, DLX2, G6PD, ITGBL1, ITGAE, KRAS, TCTA, CLIC3, PFKM, CCDC85B, GUCY1B1, CBS, CTSK, GNAO1, LAPTM4B,
GSTM3, MN1, XPO7, FMO1, NUCB1, AKR7A2, MAP7, PLXNB2, IFITM2, MFHAS1, SOX9, MZB1, EXOSC4, DEPTOR, FST, TPSAB1, KAZN, PKM, TRAPPC3, PSPH, ICAM2, PRR16, IDH2, SLC25A11, SLC27A2,
ANPEP, WBP2, LOXL1, DLGAP4, SCRG1, PEPD, GOLIM4, MGAM, FOXC1, NDUFS7, S100A8, CCNF, GFAP, ARPP21, ZNF329, RAPSN, SC5D, VEGFC, NINJ2, EXT1, SSX2IP, BCL7A, GSDME, ARHGAP33, COL5A2,
CDKN1B, PKIG, CITED1, PFN2, GAMT, ADGRE1, IRX5, ABCB6, SLC37A4, CTNS, NPR3, STK38L, PFKL, IFI30, MAP1A, NADK, CCDC47, MYH10, ACADM, GLS, SIDT2, LAPTM5, TAX1BP3, SCAND1, GEM,
CRIP2, SPINK2, KLHDC3, PSD3, CPSF1, PXDN, CAMKK2, HLA-DMA, UGDH, SLC2A5, VTCN1, RAB8A, CASP2, SLC25A14, BCL7B, AGPAT2, DVL2, C6, CA12, CD38, TLK2, FAAP100, GTPBP1, GPX3, CRYM,
TNFSF4, GRWD1, MXRA7, LAGE3, PUF60, PRKCZ, PSMC5, PMP22, ARRB2, DIRAS3, OGFOD3, DESI1, GLDC, SPOCK1, UBE2M, GPI, MICU1, TEX30, ADAMTS2, ALDH4A1, PNMA2, DGS2, TSKU, SNX6, PIAS4,
NT5DC2, CLIP3, PTPRK, BAHCC1, PNPLA6, C1GALT1, GCAT, EHHADH, NRGN, SCAMP4, NUDT11, DCK, CNP, PMM1, SCG5, RBBP8, RUNX1, PBX3, NNMT, TECR, POLR2D, PENK, KCNE4

Link: https://ncbi.nlm.nih.gov/gene/3118
